Experiment: SOX7 OE MOUSE GSE10809 CREEDSID GENE 1004 DOWN
Species: Mus musculus (genes given as human orthologs)
Database: ChEA3 benchmark signatures
Content: genes that go down after a single transcription factor is knocked out, knocked down or overexpressed (GEO study)

Genes (349):
UQCRH, ABCE1, RPL26, POP5, IPO7, PSMG1, CAV1, RAB34, NUDT15, HMGB3, MAK16, GNL3, EIF3E, CYCS, SKP1, COX7B, PPT1, CACYBP, CCND2, SFRP2, MRPS35, ASNS, HNRNPC, SLC7A3, CCNB1IP1,
PSMA1, SNHG8, SNRPD3, RPL27, UBE2C, NOP56, POU5F1B, APEX1, GAS5, NUCLEOLIN, HAT1, FXYD5, MIF, RPS27L, MAD2L2, RPA2, WDR12, FTL, RPL8, PNP, GULP1, CTBP2, ZWINT, SHMT2, EIF3M,
RCC2, TUBB3, SUMO1, NOP58, HSPE1, NSA2, JTB, REXO2, SLC39A10, RAD51AP1, ABRACL, GOT2, EEF1B2, TXN, IER2, ESRG, SNRPG, BOD1, MAD2L1, NIFK, SF3B5, CENPW, GAL, CSE1L, AMZ2,
TPM1, GARS1, CCT2, NUCKS1, RPL39, DDX39B, EIF4EBP1, MAL2, BOLA3, UQCRQ, NACA4P, PHC1, LSM6, EDNRB, EEF1E1, MAPK6, MT1E, POP7, HK1, EIF1AX, DAZAP1, PPIL1, SNRPD1, MAT2B, MCM7,
EIF6, MT2A, DEK, ADSL, TRMT112, CRIPTO3, FABP5, NDUFB5, ZFAS1, DPM1, USO1, EIF4A3, CCNC, MT1G, NARS1, HSPA2, JARID2, SEPHS1, EMG1, CDC123, NTS, NAA50, ZFP42, SNRPF, LBR,
MRPL15, EIF2A, YBX3, LDHA, UGP2, TRMT5, SNURF, SETP4, MT1F, PSMB3, TKT, LDHB, MEST, IFITM3, RPL36A, DIAPH2, PHB1, PRDX6, TARS1, CKS1B, RCN2, TALDO1, KARS1, MCM3, HSPA1A,
CCT3, TRIM22, CHCHD3, BLOC1S2, ID1, SPP1, PTTG1, MRPS30, MARS1, MRFAP1, SSB, NPM1, ATIC, ANP32E, PEBP1, ANXA1, SLIRP, CHCHD1, PPM1B, TUBB2B, COA6, TIMMDC1, RPL36, UBA2, CIAO2A,
HSPA9, C1QBP, PABPC4, POU5F1P4, CDK2AP1, CCNB1, LIN28B, YWHAG, AZIN1, CDKN3, MGST1, AARS1, CYTOR, COXFA4, NAP1L1, MRPS24, VCL, HSPA8, MCM2, PAICS, RAB13, WEE1, SMS, BCAT1, H4C3,
HSP90AB1, GPX4, CDK4, NDUFS5, CMSS1, SRP9, UCHL3, RRAS2, VSNL1, ENOPH1, PRDX4, DNAJA1, PSAT1, PTMA, THY1, DUT, DACT1, TUBB6, NUP37, PPA1, SHLD2, NOL11, RFLNB, SNHG1, HEBP2,
PTMAP5, PSMG2, CCT7, TOMM7, CSRP2, GMNN, RNF138, PARP1, SNHG6, HSPH1, TRIAP1, NUP35, GCSHP5, PTPRZ1, STIP1, NAP1L3, IFITM1, BZW1, HMGN2, SNRPB2, PHB2, DDX39A, H2AZ1, CNIH1, USP44,
MT1H, HINT1, MRPL3, OIP5, CYC1, NHP2, SINHCAF, EBPL, EIF3H, HSP90B1, OCIAD2, TXNDC5, HLA-DPB2, ODC1, NANOG, MMADHC, HAUS1, MT1HL1, SMIM26, GLO1, PHGDH, TUBB2A, DDX18, SLC38A2, LSM7,
VASH2, PSMC1, HNRNPH1, MT1X, DDX21, POLR2G, DNMT3B, XPOT, CCT6A, EIF4H, ERH, MRPL36, MTHFD2, TERF1, ISCU, GGCT, GPX1, IFITM2, DPYSL2, TOMM6, RPA3, EIF2S2, SET, SOD1, GTF3C6,
FGF13, HMGA1, RPLP0P6, UQCRFS1, LMNB1, TMEM126A, COX5A, CHCHD2, TPRKB, GPX8, L1TD1, DNAJB11, SLC25A6, SNRPD2, HSPA5, EXOSC8, CASP3, RRM2, RSL24D1, PSMD14, NDUFA1, ATP5F1C, SNRPE, RPL22L1, RPL29,
IRF2BPL, RAN, ATF4, ITM2B, TMX1, PCNA, GINS1, RPLP1, UCHL1, FSTL1, FGF2, MEG8, MIR1244-3, NOP10, HMGB1, MRPL32, RAI14, SUMO2, SUCLA2, FBL, POU5F1P3, IARS1, YWHAE, TOMM5
